Organism: Mus musculus
Source: Enrichr library HDSigDB Mouse 2021
Set type: gene signatures collected for Huntington's disease research
Resource: https://www.hdinhd.org/

Genes (29):
Acot7 Adm Aldh1a7 Arhgef9 Astn1 Atp6v1h Atp9a Cdh13 Cirbp Cnksr2 Dmxl2 F3 Gdf10 Gpc5 Hopx Mpped2 Ntrk3 Oga Penk Rbm3 Rbp1 Rbp4 Rgs20 Slit3 Terf1
Uchl1 Vegfa Wif1 Xk

Gene set: Genes Down-Regulated In Hippocampus Of Alzheimer Disease Patients PMID17052803
Study: PMID:17052803
